BRD-K18519876
Homo sapiens, Harmonizome dataset LINCS L1000 CMAP Chemical Perturbation Consensus Signatures

Set type: small molecule perturbation
Association: gene-small molecule associations by differential expression of gene following small molecule perturbation
Measurement: gene expression by L1000 assay

Increased expression (282):
RAC1, TMEM39B, EIF3B, CSE1L, BCOR, OTUD4, UBE2Z, STAU1, LINC00588, SUPT16H, CYP3A7, MMP3, PRCC, ERLIN1, SNX19, CHERP, FOXN2, COX8A, KLF11, ATP5ME, PRPF3, ZCCHC14, HS3ST3A1, PSEN1, DPF2,
MMP27, CDK13, USP21, MORC3, PRR14L, ZNF263, RBL2, GSE1, LARP4, NUP50, RIPOR2, TXLNA, AMMECR1, GRM5, FOXM1, NUP153, GABRA4, GRM7, CCNI, CDCA8, LRRC14, ARIH2, SPP2, CSN3, CYP39A1,
PICALM, G3BP1, MAP3K4, NPVF, NOL9, HSP90B2P, ADH6, SETD1B, KPNA6, PGRMC2, AREL1, USP10, DEPDC1, PEF1, SLCO1B3, MRM2, ZBTB6, TMX2, WAPL, SIM1, ZNF492, KIF4A, DKC1, ATG4B, REST,
RAF1, DIAPH3, LECT2, EXT1, IL3, U2AF2, PRKAB2, USP22, PTDSS1, SPTA1, CASC3, NMU, PHGDH, PTTG1, ZCCHC2, NFS1, EVC, PPP4R2, RASA1, UBE2C, LUC7L3, MFN2, TNIP3, TRMT5, HDLBP,
STAG2, SMARCA2, H2BC12, DCAF8, CPEB3, STK25, ZNF638, ARHGEF12, RPRD2, PRKAR1A, EIF4E2, SF3A3, KIF13A, CNGB3, ZNF410, INTS15, BACE1, ITIH3, PMCHL1, EDC4, SGCD, NAA50, FGF4, PYHIN1, EIF3D,
POLR2A, RBPJ, MPL, UQCRB, HNRNPM, BRD4, RAD21, AIRIM, PARP1, DDX41, SPG7, LASP1, MMP1, JARID2, PDZRN4, ZNF280B, SRD5A1, RBM4B, YY1AP1, USP12P1, CREBBP, SF3A1, ARID1A, SLITRK3, ZNF302,
IFNA1, NUP62, APLP2, ICMT, KCNMA1, RCOR1, SLC2A2, LPAL2, TBX3, NUMA1, ALDH8A1, PPP2R1B, ZNF223, MAPK1IP1L, UTP3, CDK12, SMPDL3B, GOLGA8H, SLCO1B1, SLC34A1, UBR4, RACGAP1, GYS2, TOPORS, ITGB5,
CYP7B1, ATP13A3, DDI2, PSME3, IL13RA2, APOOL, ECM1, ZNF268, BUB3, YTHDF2, FGFR4, HDAC1, CDC42EP3, CCNF, RUNX2, BDNF, REN, ATG10, AP2M1, TRA2B, NXF1, ENO1, FEN1, DGS2, DLG2,
TTI1, ATG2B, PI4KB, ICE1, ACBD3, NUCLEOLIN, NID1, RNF10, OR7E24, CFAP68, ZNF214, CCL23, CUL5, RBM15, TRIM44, BCAN, L1TD1, TRPS1, POU2F3, SH2B3, SMG8, H2AX, GPR17, PSG9, HERC4,
RBM22, BTF3P11, HDGF, DENR, ATMIN, CDK1, NOC2L, TSPAN5, DHX29, GPX5, DPYD, FBXO28, COL15A1, HNRNPH1, SIGLEC1, GREM1, GP6, BRD8, VAMP3, RNPS1, DUSP7, RNF43, DDIT3, RBM25, YTHDF3,
ARL6IP1, GRK3, WWP2, CYP4A11, SLC22A3, MICALL2, ACAP2, LRAT, LPA, TACC3, RBFOX2, ZCCHC8, KIAA0930, RASSF8, ZFY, IMPACT, ACSL4, COL1A2, MMP16, GRM8, DNMT3B, ZNF480, FGF2, FBXO7, SEC14L1P1,
LTN1, PPP4R1, NPTX1, RIC3, DALRD3, KARS1, CUL3

Decreased expression (301):
KCNIP2, POM121, RFC2, FER, PDE1B, B3GNT3, AMDHD2, IER3IP1, RFX2, ESPN, BAG1, SACK1E, VILL, SLC50A1, PRKCG, PRELID3A, SRR, HDHD3, CHMP1B, MYBPC3, ZNF428, PHYH, WNT8B, SIT1, CRYZL1,
ARFIP2, PDLIM1, IBA57, DSTN, CDH22, GADD45G, NT5C, CAMKMT, SPEF1, LRRC23, ZNF91, CHRNB1, ANKRD1, SCAND2P, HS1BP3, ZBTB25, GSDMD, H2AZ2, GPR161, PLCH2, TAF6L, POMC, KLK14, ZNF576, FAM107A,
FGF6, IGF2-AS, LEP, IL18BP, AQP7, RAB32, NOS3, CFLAR, CIDEC, IGFALS, PDIA2, SLC19A3, GALK1, MRAS, LIAS, DNAJC22, MIPEP, DGCR6L, PALLD, ZMAT3, SEMA3B, NFKBIA, PMS2P5, TPPP, RAB40C,
NOP14-AS1, TSPAN31, CD1B, CLDN18, ADGRG1, PPARG, GLP1R, TFDP2, TSLIG2, GUCA1B, THEM6, NDUFAF1, UNC45A, ROM1, LINC01260, IL10RB, METRN, NHERF4, APOO, CYP4F12, ZKSCAN1, GSN, ELAC1, BTNL8, ARHGAP15,
EPN1, ADPRH, NUBPL, CAMK1D, CYB5B, GIPC1, PHF7, SLC7A6, SST, SNCAIP, HABP4, LIPE, MAK, PCDHA5, UEVLD, ELAVL1, KRT83, P2RX4, PYY, MEGF8, TOP6BL, LMX1B, PRR34, AP4M1, ME2,
MXD4, OSGEP, HDAC11, UTRN, SHANK1, GLTP, PYY2, BPHL, TULP1, MRPS18A, SOX2, NDRG4, TTYH1, SLC17A5, LRRN3, CCL1, COQ3, CHP1, PDIA5, EPAS1, ZBTB7B, ZDHHC24, CAPN5, SLC6A11, TRMO,
GAST, STX10, NOS1, CDKN1C, PTCRA, PLP1, CTSS, PRMT7, XYLB, CFAP298, TUSC2, IRAK4, SH3BP2, ERCC1, WDR48, RABAC1, MELTF, GINS4, LRRC42, PDE9A, BATF3, IER3, ACADS, PYCR3, TPSG1,
SLC4A4, RAB4A, PAFAH1B3, PRR7, GATC, PMVK, OVOL1, MORN1, EXOG, GFER, TFF2, RPL39L, OSGIN1, PPIL6, DCAKD, RPS6KA3, TWF2, SLC27A6, DNASE2, STON1, HEMK1, AGK, ELP3, OPLAH, RAB4B,
MPI, NMT2, EIF2S3, SLC18A3, CDKN2B, RPL9, SEPTIN8, IDUA, RPP14, AKAP4, COQ4, ZNF7, TSNAXIP1, ZBTB32, TTPAL, SREK1IP1, DDA1, PIGP, BTNL3, CARHSP1, ZNF224, KCNK10, C1QBP, S100A4, LGI2,
ZNF493, FBXL8, SNN, LPCAT3, COMMD3, IL3RA, AP1S2, ZNF430, DIO3, ALX3, PARN, ADAM17, NPAS1, RPL14, GTF3A, ERF, NOL12, PAQR6, NHEJ1, AGPAT3, TUBGCP4, GET3, CLDN15, CORO2A, NMB,
OSGEPL1, LFNG, PLPP1, ABHD11, PRNP, STX11, AGPAT2, PHKG1, HOOK2, YIPF5, GATA4, DCLRE1C, LHX1, NQO2, PCDHA3, NAAA, ITPKA, BTN2A3P, C10orf95, UNC119, TNS4, NBR2, ASCL1, APBA1, NUDT18,
MARCHF2, CRLF1, CYP46A1, POF1B, TUBA8, PEX5, KANK3, TMEM160, PPARA, DYNC2I1, RETREG1, GPALPP1, TPSD1, DHRS12, S1PR1, AQP8, CASP8, DNAAF8, GUF1, FFAR3, ETHE1, CHRNA2, DMAC2L, FAM216A, MAP1LC3C,
RBM3
